Gene set: Tirabrutinib (hydrochloride)_AsPC-1
Species: Homo sapiens
Database: Harmonizome dataset Tahoe Therapeutics Tahoe 100M Perturbation Atlas
Description: Tirabrutinib (hydrochloride) perturbation in AsPC-1 cell line (Tahoe Therapeutics)
Set type: drug perturbation
Association: gene-drug perturbation associations by differential expression of gene following drug perturbation
Measurement: gene expression by RNA-seq

Increased expression (100):
FTH1, BAIAP2L1, EZR, EEF2, KRT18, TXNRD1, TMSB10, LAMB3, PLEC, AKAP12, PTMA, EMP1, PABPC1, ARL6IP1, LOC112694756, POTEF, ACTG1, HMGA1, AHNAK, HSP90AB1, KRT8, TPT1, MUC17, VIM, BHLHE40,
EIF1, TAX1BP1, ITPRID2, HNRNPU, FOS, CD55, RPS4X, RBM25, YWHAZ, PPP1R15A, HSPA5, DNAJA1, PERP, GARS1, ITGB4, FSCN1, LYZ, LAMA4, YWHAE, MATR3, FOSB, RAD21, SIK3, SF3B2, TRA2A,
GPRC5A, SLC2A1, ARIH1, FOSL1, UBE2R2, TES, EIF4A2, PRRC2C, CANX, SEMA3B, RAB1A, S100A6, SFTPA2, RSL1D1, ARPC1A, KLF6, EIF3A, ANXA2, ANXA1, PPP2R2A, CALU, HSPD1, RAB7A, CSDE1, PGK1,
SQSTM1, HDGF, YBX1, LMNA, GOLGA4, ACTN4, FXR1, HDLBP, TOP1, RPL19, EPCAM, RAD23B, YWHAG, GNAS, ABI1, HNRNPA1, LDHA, PSME4, KIF5B, FN1, MYL12B, UFM1, UBR5, RSRC2, HNRNPH1

Decreased expression (100):
NDRG1, ITGA2, EFNA5, EGFR, DOCK5, ERRFI1, KCNK1, VCL, RPS2, DSG2, UACA, ZEB1, PSD3, ARPC1B, ASAP2, ARHGAP5, CEACAM1, CAB39, MAP4K4, NRIP1, ITGB1, NFAT5, ETS1, LAMC2, FLNB,
CDCP1, GAPDH, ANTXR2, ASAP1, DDX60L, ABTB2, UBA6, FAM3C, APPL2, FOXO1, SMURF1, BRIP1, FGD6, PTPRR, STK39, FNDC3B, TPM4, PRSS3, DCBLD2, MAML2, PICALM, SLC41A2, APBB2, SPATS2L, TMCC3,
ITGA6, DGKD, GRB10, PDLIM5, SLC5A3, BCL2L1, STAT1, BCAR3, CAPRIN2, MYOF, HIVEP2, PTPN12, MACF1, ARHGEF12, GBE1, AGPAT4, AVL9, PRELID2, ABTB3, RAPH1, TNFRSF10D, HPCAL1, SVIL, PPFIBP1, SBF2,
PARD3, ACTR3, ASPH, PRAG1, SEPTIN10, SETX, ERBIN, PELI1, NALF1, PLEK2, PLAUR, SMAD3, IL6ST, ZSWIM6, PDE8A, ANO6, NPC1, VCAN, SACK1A, SACK1B, SERPINB1, SH3RF1, EXT1, JMJD1C, ARPC2
